# GSE120370 4 V 1 THROMBIN MOUSE

Organism: Mus musculus
Source: Enrichr library RummaGEO DrugPerturbations 2025
Set type: genes differentially expressed after treatment with a drug or compound
Resource: https://rummageo.com/

Up-regulated or higher (1142):
Aass, Abca1, Abcc1, Abcc4, Abcc5, Abcc8, Abcg2, Abhd2, Abitram, Ablim1, Abr, Abtb2, Acap2, Ace, Acox1, Acrbp, Acsl1, Actn1, Acvr1b, Adam17, Adam9, Adamts15, Adamts7, Adamts9, Adcy9,
Adgrg1, Adgrl2, Adm2, Adra1b, Adra2a, Afap1l1, Agbl2, Ager, Aggf1, Agt, Ahr, Ahsg, Aifm2, Aim2, Airim, Akap13, Akap5, Akna, Alcam, Aldh1a3, Aldh1l1, Aldh3a1, Alg2, Alg3, Alg9,
Alpk1, Alyref, Ammecr1l, Ampd3, Anapc16, Angptl2, Ank2, Ankfy1, Ankrd28, Anks3, Anxa1, Anxa6, Aoc2, Aopep, Aox1, Ap2m1, Ap4m1, Ap4s1, Apbb3, Apip, Apmap, Apoa1, Apobec1, App, Appbp2,
Appl2, Arap3, Arfrp1, Arhgap23, Arhgef3, Arhgef4, Arid5a, Arl13b, Arl14ep, Arl16, Arl4a, Arl6, Arrb1, Arsi, Asb1, Asb7, Aspa, Asphd2, Atf5, Atg12, Atg14, Atp1a1, Atp1b1, Atp2a3, Atp2b4,
Atp5pf, Atp5po, Atp8a1, Atp9a, Atxn1, AU040320, Avil, B4galnt1, B4galnt3, B4galt1, Bace2, Baiap2, Baiap2l1, Baz2b, Bbs1, Bbs10, Bche, Bcl2, Bcor, Bfar, Bicc1, Bid, Blmh, Blzf1, Bmp1,
Bmp2, Bmper, Bora, Brd3os, Brd8, Brip1, Bscl2, Btbd6, Btc, Bzw2, C1qtnf1, Ca13, Cabin1, Cacna1h, Cacnb2, Calr3, Camk2g, Cant1, Card6, Carhsp1, Cblb, Cbr1, Cbx8, Ccar2, Ccdc125,
Ccdc137, Ccdc150, Ccdc163, Ccdc191, Ccdc28a, Ccdc57, Ccdc88c, Ccl2, Ccl20, Ccn2, Ccnl2, Ccnt2, Ccrl2, Ccser2, Cd14, Cd38, Cd44, Cd47, Cd82, Cdcp1, Cdh17, Cdh2, Cdip1, Cdk12, Cdk14,
Cdk17, Cdk19, Cdk2, Cdr2l, Cebpg, Cemip, Cenpo, Cep19, Cep20, Cep89, Cep97, Cers6, Cfap141, Cflar, Cggbp1, Chi3l1, Chst1, Cirsr, Ckb, Cldn1, Clec16a, Clic4, Clic6, Clk1, Clybl,
Cmpk2, Cnksr3, Col11a2, Col12a1, Col18a1, Col20a1, Col4a5, Col8a1, Colgalt1, Cp, Cpap, Cpe, Cpne8, Cpsf7, Cpt1c, Creb3, Creb3l1, Creb3l2, Crip2, Crisp1, Crkl, Crlf3, Cry2, Cryzl1, Csf1,
Csf2, Csnk1a1, Csnk1d, Csnk2a1, Csrp1, Ctdsp2, Ctnnal1, Ctnnd1, Ctsh, Ctso, Ctsz, Cx3cl1, Cxadr, Cxcl16, Cyb561, Cyb5d1, Cyb5r1, Cyb5rl, Cybc1, Cyp1b1, Cyp27a1, Cyth1, Dcaf8, Dcp2, Dcxr,
Ddit3, Ddx42, Dedd2, Dele1, Dennd11, Dennd2a, Dennd6a, Dffa, Dgcr2, Dhrs3, Dhtkd1, Dhx33, Diras2, Dkk3, Dmrta1, Dnah2, Dnajb11, Dnajc10, Dnajc28, Dnajc3, Dnajc7, Dnal1, Dnase1, Dnmbp, Dnmt3a,
Dock4, Dock9, Dok2, Dpy19l1, Dpy19l3, Dpysl3, Dram1, Drc1, Drc10, Dsel, Dsg2, Dspp, Dtx1, Dtx3l, Dtx4, Duox2, Duoxa2, Dus1l, Dusp18, Dusp6, Ecd, Ece1, Ecscr, Eef2kmt, Efcab3,
Egfr, Egr1, Ehf, Lbp, Eif4b, Eif4e2, Elapor1, Elf3, Elk4, Elp3, Emc1, Enc1, Endov, Engase, Eno3, Enpp1, Enpp2, Epb41l4a, Epha7, Ephx2, Epn2, Drc3, Eps8l3, Erbb2, Erbin,
Ereg, Erich2, Ermp1, Ero1a, Errfi1, Esyt1, Esyt2, Etv1, Etv5, Eva1c, Exoc6, Exoc7, Eya3, F11r, Faah, Fads6, Faf2, Fam131a, Fam135a, Fam13a, Fam161b, Fam168b, Fam20a, Fam20b, Fam43a,
Fancm, Farp1, Farsb, Fbf1, Fbxl20, Fbxo32, Fermt1, Fetub, Ffar4, Fgd6, Fgf1, Fgfr4, Fhl2, Fkbp14, Flcn, Flrt3, Flt1, Flt4, Fmnl2, Fnbp1, Foxg1, Foxj3, Foxo3, Foxp1, Frmd4b,
Frmd6, Fst, Fuca2, Fut8, Fxyd5, Fzd2, Fzd5, Gaa, Gabpa, Gabrp, Ganab, Garre1, Gba2, Gch1, Gde1, Gdpd5, Gfra2, Gfra4, Ggact, Ggct, Ggcx, Ggps1, Gin1, Gja1, Gjd4,
Gle1, Glyr1, Gmds, Gmeb1, Gnai1, Gon7, Gosr1, Gpalpp1, Gpr176, Gprc5b, Gprc5c, Grhl3, Gsap, Gsdmd, Gsk3b, Gtf3c5, Gtf3c6, Gxylt2, H1f2, H2ac25, Hapln2, Hapstr1, Hbs1l, Hdac1, Hdhd2,
Heg1, Helz2, Hemk2, Herpud1, Hexd, Hhex, Hic2, Hid1, Hif3a, Hlcs, Hmbox1, Hmox2, Cpd, Hoxa1, Hp1bp3, Hps5, Hpse, Hr, Hs2st1, Hspa12b, Hspa2, Htatip2, Hus1, Iah1, Icosl,
Iffo2, IFI27L2, Ifi35, Ifih1, Ifnar1, Ifnar2, Ifngr2, Ift38, Ift56, Igf2bp1, Igf2bp2, Igf2bp3, Igfbp2, Igfbp5, Il10rb, Il11ra1, Il15ra, Il17ra, Il1r1, Il1rap, Il22ra1, Il33, Il34, Il6st, Impa2,
Inafm1, Inpp1, Inpp4b, Inpp5b, Inpp5e, Insm1, Intu, Invs, Ipo5, Iqck, Irag2, Irak2, Irak3, Irf1, Irf6, Irf8, Irf9, Irs1, Irx3, Islr, Itfg2, Itga2, Itgb4, Itgb5, Itih5,
Itpk1, Itprid2, Jade1, Jade2, Jam2, Jup, Kat6b, Kcnab2, Kcnh1, Kcnn4, Kcnt1, Kctd15, Kdm5b, KIAA0040, Kidins220, Sco1, Kitl, Klf10, Klf5, Klf7, Klhdc7a, Klhdc8a, Klhl21, Klhl22, Klhl24,
Klhl3, Klk10, Kmt5b, Knop1, Krt20, Krtcap3, Kyat1, Kyat3, L2hgdh, L3mbtl3, Lamb1, Lamc1, Lamc2, Lancl1, Lbhd1, Lcn2, Ldah, Lepr, Lgals3bp, Lgr6, Lif, Limd2, Lin37, Lin52, Lingo2,
Lins1, Litaf, Lix1l, Lman2l, Lmln, Lpar1, Lrguk, Lrig1, Lrig3, Lrp1, Ltbp3, Ly9, Lyn, Lyrm7, Fez1, Lzts3, Mab21l3, Mab21l4, Maf, Mafg, Man1a, Man1c1, Man2a1, Map2k6, Map3k1,
Map3k15, Map4k2, Mapk1, Mapk12, Mapre2, Marf1, Marveld3, Masp1, Mast4, Mb21d2, Mbd1, Mbnl2, Mboat2, Mbtd1, Mcf2l, Mctp1, Mdm4, Med1, Medag, Mef2c, Megf10, Megf6, Meox2, Mettl14, Mettl21a,
Mfap3, Mfsd11, Mfsd6, Mgat5, Mideas, Mindy1, Mix23, Mkrn3, Mmp13, Mmp28, Mob3c, Mocs2, MORC2, Mpzl1, Mrpl10, Mrpl12, Mrpl38, Mrpl39, Mrpl47, Mrpl49, Mrps6, Msrb2, Mtmr3, Mturn, Muc4,
Muc5b, Mxra8, Myh15, Mylip, Myo1b, Nab2, Nacc2, Nav3, Ncbp2, Ncmap, Ncstn, Ndc1, Ndrg1, Ndrg2, Ndufaf1, Nectin3, Nedd4l, Nedd9, Nek9, Nemp1, Neurl3, Nfe2l1, Nfkb1, Nfkbia, Nfkbiz,
Nfx1, Nhsl1, Nid1, Nif3l1, Nifk, Nme5, Nod1, Nol4l, Nostrin, Noxa1, Nploc4, Npy4r, Nqo2, Nr2f1, Nrde2, Nrep, Nrip1, Nrip2, Nsd1, Nsl1, Nsmaf, Nsun3, Nt5c2, Ntan1, Nuak1,
Nuak2, Ophn1, Oplah, Id3, Orai2, Osbpl6, Oscp1, Oxr1, Oxsr1, P4hb, Pabpc5, Padi2, Pafah2, Pakap, Pag1, Papss2, Parp14, Parp4, Parp8, Parp9, Pax9, Paxbp1, Pcca, Pcdh1, Pcdh18,
Pcdh9, Pcdhgc3, Pck2, Pcyt1a, Pcyt1b, Pdcl2, Pde3b, Pde4b, Pde6a, Pdlim4, Pdxdc1, Pdxk, Per1, Per2, Pex26, Pex3, Pfkfb2, Pfkp, Pgap3, Pgbd1, Phf21a, Pigo, Pik3ap1, Pilra, Pim2,
Pip4p2, Pitpnm3, Pitx1, Pkdcc, Pkhd1l1, Pak1, Pkp2, Pla2g7, Plag1, Plagl1, Plcb1, Plcd3, Plekhs1, Plk2, Plxnb1, Pmaip1, Pmm2, Pnpla7, Podxl, Pogk, Pole3, Pou2f2, Pou3f2, Pou6f1, Ppargc1a,
Ppfibp2, Ppic, Ppie, Ppm1f, Ppp1r12b, Ppp1r1b, Ppp1r3b, Ppp1r3c, Ppp1r7, Ppp6r3, Ppt1, Prdm15, Prkar1a, Prkca, Prkg2, Prokr1, Proser2, Prr5l, Prss12, Prss23, Psd, Psrc1, Ptgs1, Ptgs2, Ptp4a2,
Ptpn2, Ptpn7, Ptprj, Ptrh2, Pycr1, Qng1, Qsox1, Qsox2, Qtgal, Qtrt2, Rab27a, Rabl3, Rad51c, Rap1gap2, Rarb, Rasal1, Rasef, Rasgrf1, Rassf10, Rbfox2, Rbm18, Rbm4, Rbm43, Rbp1, Rcan1,
Rcbtb1, Rdh5, Rdm1, Reck, Rel, Relb, Reps1, Rere, Retreg1, Rfc4, Rffl, Rfx3, Rgl1, Rgp1, Rgs2, Rgs4, Rhbdd1, Rhob, Rhoj, Rigi, Rin2, Rin3, Riox2, Ripk2, Ripply3,
Rmp24, Rnasel, Rnd3, Rnf114, Rnf135, Rnf145, Rnf152, Rnf213, Rnf217, Rnf31, Rps6ka2, Rptor, Rrn3, Rtp4, Rttn, S100b, Sack1g, Sall2, Sap18, Satb2, Scara5, Scml2, Scn5a, Scrn1, Sde2,
Sec11c, Sec14l1, Sema3c, Sema4g, Septin9, Serinc5, Serpina10, Serpinb12, Sertad2, Sertad4, Sesn2, Aig1, Sf3a1, Sfi1, Sft2d2, Sgpp2, Sgsm1, Sh2d6, Sh3kbp1, Shc1, Shf, Shisa2, Shmt1, Shpk, Sik3,
Six1, Six4, Ska2, Ski, Slc12a2, Slc12a6, Slc16a6, Slc17a9, Slc19a1, Slc1a4, Slc1a5, Slc20a1, Slc22a23, Slc26a11, Slc26a2, Slc26a9, Slc27a1, Slc27a3, Slc27a6, Slc30a1, SLC35E2B, Slc38a10, Slc38a9, Slc39a14, Slc39a9,
Slc43a3, Slc44a3, Slc5a3, Slc66a2, Slc6a6, Slc6a9, Slc7a5, Slc8b1, Slc9a2, Slc9a9, Slco2a1, Slco3a1, Slco4a1, Slmap, Smad7, Smap2, Smg7, Smim3, Smoc1, Smpd3, Snai2, Snap29, Snrnp48, Socs3, Son,
Sorcs2, Sorl1, Sort1, Sox12, Sox2, Sox9, Spata33, Spata7, Spats2l, Spef1, Spidr, Spns2, Spry4, Srl, Srp68, Srsf6, St6gal1, St6galnac2, Stap2, Stard13, Stard9, Stat1, Stat3, Stat6, Stbd1,
Stc2, Steap4, Stk10, Stk24, Stk40, Ston2, Stox2, Stra6, Stx17, Sulf2, Supt5, Surf6, Susd6, Syne1, Syne4, Synj1, Synj2, Synm, Synpo, Syt13, Tap2, Tas1r3, Tatdn3, Tbc1d10c, Tbc1d23,
Tbccd1, Tcf7, Tcf7l2, Tcp11l2, Tenm1, Tenm4, Polk, Tes, Tet3, Tgds, Tgfb1, Tgfbr3l, Tgfbrap1, Tgm2, Thbs3, Thg1l, Timp2, Tlcd2, Tln2, Tlr1, Tlr3, Tlr4, Tm9sf2, Tm9sf4, Tmc4,
Tmc7, Tmcc3, Tmem128, Tmem144, Tmem176a, Tmem178, Tmem181a, Tmem254, Tmem260, Tmem38a, Tmem67, Tmprss2, Tmtc2, Tmx2, Tnfaip1, Tnfaip2, Tnfrsf1b, Tnfsf13, Tnfsf15, Tnfsf4, Tnip1, Tnnt2, Tnrc6c, Tns2, Tns3,
Tom1l2, Top3b, Tpcn1, Tpd52, Traf3ip2, Trdmt1, Trh, Trib2, Trib3, Trim35, Trim41, Trim55, Trim65, Trmt10a, Trp53bp1, Trpa1, Trpm2, Trpm4, Trps1, Trpv3, Tsc22d1, Tspan12, Tspan13, Tspyl1, Tstd1,
Ttc23, Ttc3, Ttc39b, Ttc9c, Ttll3, Tuba8, Twnk, Txndc12, Txndc16, Txnip, Ubac2, Ubap1, Ube2o, Ubn1, Ubxn7, Uck2, Ufd1, Umps, Unc13a, Unk, Upf2, Upp1, Urb1, Usf3, Usp18,
Usp22, Usp25, Usp36, Usp43, Usp46, Usp49, Vangl2, Vav3, Vcl, Vdac2, Vdr, Vegfc, Vldlr, Vps26c, Vsig10, Wdr12, Wdr26, Wdr31, Wdr35, Wdr45b, Whrn, Wif1, Wipi1, Wls, Wnk4,
Xaf1, Xkr6, Xpr1, Xtbd1, Ydjc, Yeats2, Yod1, Ypel1, Ypel4, Yy1, Zbtb11, Zc3h12a, Zc3hav1, Zcchc24, Zcchc4, Zdbf2, Zfand1, Zfand2b, Zfhx4, Zfp239, Zfp24, Zfp346, Zfp365, Zfp46, Zfp503,
Zfp507, Zfp526, Zfp672, Zfp696, Zfp703, Zfp91, Zfpm2, Zfyve19, Zhx1, Zkscan6, Zmynd15, ZNF221, ZNF23, ZNF395, Znrf2, Zscan22, Zscan26

Down-regulated or lower (1541):
4833439L19Rik, Aacs, Abca2, Abcb10, Abcb7, Abhd12, Abhd13, Abhd17c, Acaa1a, Acaca, Acad11, Acan, Acer3, Acly, Aco1, Aco2, Acot9, Acsl3, Acsl4, Actb, Actr1a, Adam10, Adam18, Adam23, Adamts18,
Adar, Add2, Add3, Adgra3, Adgrf5, Adgrg2, Adh5, Adh7, Adipor2, Adk, Afap1, Aff2, Afm, Afp, Aga, Agk, Ago4, Agpat3, Ahcy, Aifm1, Ak5, Akr1b1, Alas1, Aldh1l2, Aldh2,
Aldh9a1, Aldoa, Alg10, Alg13, Alg5, Alg8, Allc, Alms1, Alpl, Als2cl, Amdhd1, Amdhd2, Amer2, Amfr, Amot, Anapc10, Anapc4, Angpt2, Angptl4, Ankib1, Ankrd1, Ankrd13a, Ankrd24, Ankrd50, Ankrd6,
Anks4b, Anln, Ano1, Ano10, Anxa10, Anxa3, Anxa5, Anxa9, Ap1ar, Ap1s2, Ap2a2, Apbb1, Apeh, Hap1, Apex2, Apob, APOBEC3H, Apobr, Apool, Aqp5, Arcn1, Arfgef2, Arfgef3, Arfip1, Arglu1,
Arhgap12, Arhgap29, Arhgap39, Arhgap40, Arhgef12, Arhgef16, Arhgef18, Arhgef28, Arhgef5, Arid2, Arih1, Arl14, Arl2bp, Arl4c, Armc8, Arpc3, Arpin, Asah1, Asb13, Asb16, Asb8, Ascc3, Ash2l, Astn2, Ate1,
Atf6b, Atg4a, Atg9b, Atl2, Atp11a, Atp1b3, Atp2a2, Atp2c1, Atp6ap1, Atp6ap2, Atp6v0a2, Atp6v0d1, Atp6v0e, Atp6v1c1, Atp6v1e1, Atp7b, Atp8b1, Atrnl1, Atrx, Atxn10, Avl9, Axin1, Azgp1, B3galnt1, Baalc,
Bcap31, Bcar3, Bckdk, Bcl2l15, Bend4, Bgn, Bicdl1, Birc6, Bltp2, Bmal2, Bmp2k, Bnip3, BOD1L1, Bpgm, Bpnt1, Brca1, Brca2, Bsn, Bst1, Btbd1, Btbd10, Btbd3, Bub1, Bud31, C1galt1c1,
C1rl, Ca12, Ca2, Ca5b, Cables1, Cacna1a, Cacng7, Cad, Cadm1, Calm2, Calu, Camk1d, Capg, Capn2, Cask, Cav1, Cbs, Cbx3, Cc2d2a, Ccdc136, Ccdc22, Ccdc66, Ccdc80, Ccdc91, Ccdc9b,
Ccn1, Ccna2, Ccnd1, Ccnf, Ccni, Cct6a, Cct7, Cd24a, Cd276, Cd2bp2, Cd320, Cd53, Cdc25a, Cdc7, Cdh13, Cdh23, Cdh6, Cdhr2, Cdk16, Cdkl5, Cdr2, Cdsn, Cdv3, Cecr2, Celf2,
Cenpc1, Cenpi, Cenpv, Cep57, Cercam, Cers2, Cetn2, Cfap61, Cfb, Cfdp1, Cfi, Cgn, Cgref1, Chaf1a, Chchd3, Chid1, Chml, Chmp3, Chn1, Chn2, Chp1, Chpf2, Chrd, Chrnb1, Cib1,
Cibar1, Cideb, Cidec, Cilk1, Cish, Ckap2, Ckap5, Clcc1, Clcn7, Cldn18, Cldn2, Cldn6, Clic1, Clk3, Cln8, Cmas, Cmtm6, Cmtr1, Cmtr2, Cndp2, Cnep1r1, Cnksr3, Cnot1, CNTNAP5, Col4a6,
Col6a2, Col6a3, Copa, Copb1, Copb2, Copg1, Copg2, Coprs, Cops3, Coro2a, Cox7b, Cpne2, Cracr2a, Crim1, Crot, Cryz, Csgalnact2, Cstf2, Ctbp2, Ctdspl, Ctf1, Ctnnb1, Ctps2, Ctsc, Ctsd,
Ctse, Ctsl, Cttnbp2nl, Cul1, Cul4a, Cul4b, Cux1, Cwc15, Cyb5a, Cyb5b, Cyb5r3, Cyba, Cyld, Cpn1, Cyp2r1, Cyp2s1, Cyp51, Cyrib, Cys1, D5Ertd579e, Dab2, Dag1, Dapk1, Dbf4, Dbr1,
Dcaf1, Dcbld1, Dclk2, Dctpp1, Dcun1d1, Ddah1, Ddit4l, Ddx17, Degs1, Dennd2b, Dennd5a, Dennd5b, Depdc7, Depp1, Dgat1, Dgat2, Dgkq, Dhcr7, Dhx32, Diaph2, Dio3, Dip2a, Dis3l, Dixdc1, Dlat,
Dlg3, Dmxl2, Dnah14, Dnaja2, Dnajb4, Dnajc13, Dnajc2, Dnajc5, Dock1, Dock6, Dock8, Dpy30, Dqx1, Dram2, Drd3, Dsc2, Dtnb, Dusp10, Dusp9, Dync1i2, Dzip1l, E2f1, Ebf4, Ebp, Echs1,
Ect2, Eda, Edem1, Edrf1, Eef1a1, Eef1g, Efcab3, Efemp1, Efemp2, Efna1, Efna5, Efnb1, Egln1, Ei24, Eif2ak1, Eif2ak3, EIF2S3, Eif3b, Eif3d, Eif3f, Eif3l, Eif4b, Eif4g2, Elavl1, Elf4,
Ell2, Elovl4, Elovl5, Elovl6, Emd, Eml4, Emp2, Eno2, Enpep, Entpd2, Entrep2, Eogt, Ep400, Epas1, Epha4, Ephb2, Ephb6, Epm2aip1, Eps8l2, Erbb3, Erc2, Ercc6l, Ergic1, Eri1, Erlin2,
Espl1, Etfa, Ethe1, Etnk1, Evi5, Exoc1, Exoc4, Exoc6b, Exosc7, Exosc8, Exph5, Ezh2, Ezr, F8, Fam114a1, Fam120b, Fam149a, Fam168a, Fam169a, Fam171a1, Fam185a, Fam20c, Fam219a, Fam220a, Fam3a,
Fam3c, Fam50a, Fancb, Fancd2, Far1, Farsa, Fat3, Faxc, Fbln2, Fbxl17, Fbxo16, Fbxo21, Fbxo22, Fbxo24, Fbxo25, Fbxo4, Fcgrt, Fdft1, Fdps, Fem1b, Fer, Fez2, Fgd1, Fgd3, Fgfbp1,
Fgfr1, Fgfr2, Fhdc1, Fhod3, Fig4, Fkbp1a, Fkbp4, Fkbp5, Fkbp9, Flna, Flnc, Flt3, Flywch1, Fmo5, Fmr1, Fn1, Fndc4, Focad, Foxj2, Foxm1, Fras1, Frat2, Frmd5, Fsd1, Fsd1l,
Fto, Fundc1, Fus, Rufy3, Fyco1, Fyn, Fzd3, Fzd4, Fzr1, G3bp2, Gab1, Gab2, Gabre, Gak, Gal3st1, Galnt15, Galnt2, Gas1, Gas2, Gatm, Gba1, Gc, Gbe1, Gca, Gcfc2, Gclc, Gclm,
Gcnt3, Get3, Gfm1, Gfra1, Ggh, Ghrl, Gimap8, Gimd1, Gins2, Gipc2, Git2, Gjb4, Gjd3, Gkap1, Gla, Glb1, Glipr1, Glmn, Glo1, Glod5, Glrx3, Glud1, Gm2a, Gmfg, Gmnn,
Gmppb, Gmpr, Gnb1, Gng12, Gnl3l, Gnpda1, Gnpda2, Gnptab, Golga7, Golim4, Golt1b, Got2, Gpa33, Gpd1l, Gpkow, Gpr137b, Gpr173, Gprasp1, Gprc5a, Gpsm2, Gramd2a, Grsf1, Gtf2b, Gucy1a2, Gusb,
Gsr, Gyg1, Hacd3, Hagh, Haghl, Hccs, Hcfc1r1, Hdac6, Hdac9, Hdgfl2, Heatr5a, Heatr5b, Hebp1, Herc3, Herpud2, Hexa, Hgfac, Hgsnat, Hibadh, Hipk2, Hipk3, Hkdc1, Hmbs, Hmga2, Hmgb3,
Hmgcll1, Hmgcs1, Hmgn3, Hmgxb4, Hmox1, Hnrnph2, Hnrnpll, Homer2, Homer3, Hpgd, Hprt1, Hps3, Hs3st1, Hsd17b10, Hsd17b4, Hsd3b7, Hsdl1, Hsf2bp, Hsp90ab1, Hspa14, Hspa8, Hsph1, Htatsf1, Htra1, Huwe1,
Hycc1, Iars2, Ibtk, Ide, Idh2, Idh3a, Idh3g, Ido1, Ido2, Ids, Ifit2, Ift140, Igbp1, Igsf10, Igsf23, Igsf5, Ikbkg, Ikzf2, Il17re, Il1rn, Il5ra, Ilf2, Ilrun, Immt, Impa1,
Ing1, Inpp5f, Inpp5j, Ip6k2, Ipmk, Ipo7, Irak1, Ism1, Itfg1, Itga5, Itgb1, Itgb3, Itpr3, Itpripl2, Ivd, Ivl, Jade3, Jak2, Jcad, Jpt2, Kank1, Kat2b, Katnal1, Kbtbd8, Kcmf1,
Kcnab1, Kcnh2, Elk1, Kcnn3, Kcnu1, Kctd13, Kdelr3, Kdm1a, Kdm2b, Kdm6a, Khdc4, KIAA0930, Kif1a, Mpp1, Kif26b, KIF4A, Kif5c, Kirrel3, Klf15, Klhl23, Klhl30, Klhl5, Klhl7, Klhl8, Kntc1,
Kpna2, Krcc1, Krt23, Krt7, Krt80, Lage3, Lamp1, Lamp2, Lamtor1, Lap3, Large1, Las1l, Lbh, Lclat1, Ldha, Ldhd, Lemd2, Letm1, Lgals1, Lgals2, Lgalsl, Lifr, Limd1, Lipt2, Lmntd2,
LOC728743, Lonrf1, Lpar5, Lpcat1, Lpin2, Lpl, Lrif1, Lrp2, Lrp8, Lrrc1, Lrrc20, Lrrfip2, Lsm6, Lsp1, Lss, Ltbp1, Ltk, Ly6e, Ly75, Lynx1, Lypd6, M6pr, Mad2l1, Maff, Maged1,
Maged2, Magee1, Mamld1, Man2a2, Manea, Maoa, Maob, Map2k1, Map2k5, Map3k13, Map3k20, Map3k9, Map4, Map4k1, Gck, Map4k3, Mapk6, Mapk8ip3, Mapkapk3, Mapre3, Marchf2, Marchf4, Matn2, Mbtps2, Mcam,
Mccc2, Mcm5, Mcm6, Mcm7, Mcmbp, Mcrs1, Mcu, Mdc1, Me2, Mea1, Mecp2, Med12, Med14, Med17, Med21, Mefv, Meis2, Memo1, Mest, Metap1, Mettl9, Mfhas1, Mgat3, Mgat4b, Mia3,
Micall1, Micu1, Mki67, Mkln1, Mkrn2, Mmab, Mmgt1, Mmp11, Mmut, Mocos, Morc4, Morf4l2, Mospd1, Mospd2, Mpc1, Mpdz, Pfn2, Mphosph6, Mphosph9, Mpi, Mpnd, Mpv17l, Mpzl2, Mpzl3, Mrc1,
Mreg, Mroh1, Mrpl3, Msantd4, Msh2, Msh6, Msl3, Msln, Msmo1, Msn, Msto1, Mtch1, Mtch2, Mtmr10, Mtmr2, Mtmr6, Mtmr7, Mtpn, Mtus1, Mvb12b, Mvd, Mybl2, Myo1c, Myo5a, Myo5b,
Myo5c, Myo6, Myo7a, Myo9a, Myof, Myom1, N4bp2, Naa10, Naa25, Nacc1, Nadk2, Nadsyn1, Nae1, Nap1l4, Nat8l, Nav1, Nbea, Ncald, Ncapd3, Nckap1, Ndufv2, Nectin1, Nedd4, Neil1, Nek3,
Nell2, Neo1, Net1, Neurl1a, Nexmif, Nfya, Nin, Ninl, Nipal1, Nipal2, Nktr, Nkx2-3, Nlrc4, Nmnat2, Nmt2, Nono, Notch3, Nphp3, Npnt, Npr2, Nptn, Nptxr, Nr1d1, Nrbp1, Nrg4,
Nrk, Nrp2, Nsd2, Nsdhl, Nsmce1, Nsmce4a, Nt5e, Nthl1, Ntn4, Nudt16, Nudt3, Numa1, Nup133, Nup93, Nup98, Nxn, Oat, Obsl1, Ocel1, Ocln, Ocrl, Ogt, Olfml2b, Optn, Orai1,
Osbpl3, Osmr, Osr2, Otud4, Ovgp1, Oxsr1, Pacs2, Palld, Palmd, Pals2, Pamr1, Pank1, Panx1, Papss1, Paqr5, Pard6g, Parp3, Parvb, Pbdc1, Pcbp2, Pcgf3, Pclaf, Pcna, Pcnx4, Pdcd10,
Pdcd6ip, Pdcd7, Pdcl3, Pde6b, Pdgfb, Pdha1, Pdk1, Pdk3, Pds5a, Pds5b, Pdxp, Pdzd11, Pdzk1ip1, Pfdn5, Pfkfb1, Pfkfb3, Pgap6, Pgm1, Pgpep1, Pgrmc1, Phactr2, Phf3, Phka2, Phtf2, Phyhd1,
Pias1, Picalm, Pigb, Pigq, Pik3cb, Pik3cd, Pik3r4, Pim1, Pin4, Pip5k1b, Pitpnb, Pja1, Pkm, Pla1a, Plat, Plcd1, Plce1, Plcl2, Plcxd2, Plekha3, Plekha5, Plekhb1, Plekho2, Plin3, Plin4,
Plk4, Pllp, Plpp7, Pls1, Plxna1, Plxna2, Plxna3, Pmvk, Poc1a, Poglut3, Pold3, Pole, Polr1c, Rbp4, Polr3e, Pou6f1, Ppa1, Ppil1, Ppm1b, Ppm1g, Ppm1m, Ppp1r18, Ppp1r21, Ppp1r26, Ppp1r9a,
Ppp2cb, Ppp2r1a, Ppp2r2d, Ppp2r3a, Ppp2r5d, Ppp3ca, Ppp4r1, Prc1, Prdm16, Prdx5, Preb, Prkaa1, Prkaa2, Prkag2, Prkar2a, Prkcd, Pkd1, Pkd2, Prkd3, Prkx, Prmt7, Prom1, Prps1, Prps2, Prr13,
Prr5, Prss35, Prss36, Prune2, Prxl2a, Psma4, Psmc2, Psmd1, Psmd10, Psmd11, Psmd13, Psmd14, Psmd4, Psmd7, Pter, Ptgds, Ptgfrn, Ptgr1, Ptk2, Ptp4a1, Ptpn11, Ptpn9, Ptprd, Ptpre, Ptprk,
Ptprm, Ptprr, Ptrh1, Pttg1, Pwwp3b, Pxylp1, Tns1, Pygl, Qars1, Qtman, Rab11a, Rab11fip5, Rab12, Rab31, Rab35, Rab5b, Rab6b, Rab9, Rabgef1, Rad18, Rad51b, Rad54l2, Rae1, Rai2, Ralbp1,
Ralgapb, Ramac, Rangap1, Rap1a, Rap1gds1, Rap2c, Rapgef5, Rasa2, Rasa3, Rasal2, Rasgef1a, Rasgrp3, Rassf2, Rassf8, Rbbp7, Rbl2, Rbm15b, Rbm3, Rbm47, Rbmx2, Rbpms, Rbpms2, Rccd1, Rcn2, Rdh10,
Retsat, Rfk, Rfx5, Rgs12, Rhno1, Rhoa, Rhobtb1, Rhobtb3, Rhoq, Rhou, Rida, Rimkla, Ripor2, Rlim, Rnase4, Rnaseh2a, Rnf10, Rnf103, Rnf123, Rnf128, Rnf157, Rnf187, Rnf216, Rnf5, Rnf6,
Rora, Rpia, Rpl4, Rps27a, Rps6ka3, Rpsa, Rragd, Rras2, Rrm1, Rrm2, Rsu1, Rtn4, Rtn4rl1, Rufy4, Rundc3b, Rxra, Ryk, S100a11, S100a16, Sack1f, Sacm1l, Samd10, Samhd1, Sbf2, Sbk1,
Sc5d, Scamp2, Scarb1, Sccpdh, Scnn1b, Scoc, Sdcbp2, Sdr39u1, Sec11a, Sec13, Sec24d, Sel1l3, Selenoo, Selenop, Sema3e, Sema4a, Sema6d, Senp1, Sephs2, Serpina7, Serpinh1, Sesn3, Sf3b3, Sfmbt2, Sft2d1,
Sfta2, Sfxn5, Sgk3, Sgms2, Spp1, Sh3bp2, Sh3tc1, Shank2, Sharpin, Shisa4, Shroom2, Shroom3, Shtn1, Siae, Sidt2, Sik1, Sim2, Sin3b, Skap2, Skic8, Slain1, Slain2, Slc10a2, Slc12a1, Slc12a5,
Slc16a10, Slc16a11, Slc16a13, Slc16a2, Slc17a5, Slc18a1, Slc1a3, Slc22a4, Slc25a13, Slc25a23, Slc25a45, Slc25a5, Slc29a4, Slc2a5, Slc30a9, Slc35b2, Slc35b4, Slc35e1, Slc35e3, Slc35f6, Slc38a3, Slc40a1, Slc41a2, Slc44a2, Slc48a1,
Slc4a4, Slc4a9, Slc52a2, Slc6a8, Slc7a3, Slc7a2, Slc7a8, Slc9a6, Slc9a7, Smad1, Smarca1, Smarcc1, Smarcd3, Smc1a, Smchd1, Smg1, Smim14, Smo, Sms, Snapin, Sncg, Snn, Sntb2, Snx12, Snx13, Snx17,
Snx7, Snx8, Snx9, Soat1, Sord, Sos1, Spaca7, Spast, Spc25, Specc1, Spg21, Spsb4, Sqle, Sqor, Add1, Srgap1, Srgap3, Srpk1, Srpk2, Srpra, Srrm2, Ssbp2, Sspn, Ssr3, St3gal1,
St3gal2, St7, St8sia6, Stag2, Steap1, Steap2, Rp2, Stk38, Stk38l, Stom, Strbp, Strn, Stt3a, Stt3b, Stx3, Stx4a, Styk1, Suclg1, Suclg2, Sugct, Sugp2, Sulf1, Sun1, Suox, Susd1,
Susd4, Suv39h1, Sv2c, Syap1, Syngr1, Syt16, Syt7, Syt8, Sytl2, Sytl5, Tab1, Tab3, Tacc1, Taf1, Taf10, Tamm41, Tarbp1, Tars3, Tax1bp1, Tbc1d12, Tbc1d14, Tbc1d2, Tbc1d24, Tbc1d5, Tbc1d8b,
Tbrg1, Tceal9, Me1, Tchh, Tcim, Tcp1, Tcp11l1, Tdrp, Tex2, Tfcp2l1, Tfdp1, Tfdp2, Tff1, Tgfbr2, Tgif1, Thap12, Thbs1, Thoc7, Thsd4, Thsd7a, Thyn1, Tigit, Timm17b, Tipin, Tlcd4,
Tlr5, Tm4sf1, Tm4sf4, Tmed1, Tmed2, Tmeff1, Tmem102, Tmem106b, Tmem117, Tmem120b, Tmem127, Tmem135, Tmem150a, Tmem150c, Tmem163, Tmem165, Tmem214, Tmem219, Tmem248, Tmem252, Tmem266, Tmem63b, Tmem74b, Tmem86a, Tmod2,
Tmod3, Tnfaip8, Tnfrsf10b, Tnfrsf21, Tnik, Tnpo3, Tnrc18, Tns4, Topbp1, Tpd52l1, Tpd52l2, Tpi1, Tpk1, Tpm1, Tpm4, Tpp1, Tpp2, Traf7, Trappc14, Trappc4, Trappc9, Trim24, Trim6, Trpm6, Tsc2,
Tsku, Tspan11, Tspan2, Tspan3, Tspan7, Tspoap1, Tspyl2, Ttbk2, Ttc13, Ttc21b, Ttc9, Ttf2, Tti1, Ttl, Ttll12, Tuba1a, Tuba1c, Tubb3, Tubb4a, Tubg1, Tulp4, Tusc2, Twf1, Twsg1, Tyro3,
Uba1, Uba5, Ubash3b, Ube2d1, Ube2i, Ubl4a, Ubqln2, Ubqln4, Uchl1, Ucn, Ugcg, Ugdh, Uhrf1, Ulk2, Unc13b, Unc13c, Unc13d, Ung, Uprt, Uqcrc2, Uso1, Usp12, Usp27x, Usp28, Usp30,
Usp35, Usp47, Usp53, Usp9x, Vac14, Vamp4, Vapa, Vbp1, Vcp, Vdac3, Vil1, Vkorc1l1, Vma21, Vps26b, Vps29, Vps35, Vps35l, Blm, Vsig1, Vstm5, WASHC2C, Washc5, Wbp1, Wdr6, Wee1,
Wipf1, Wnk3, Wtap, Wwp1, Xiap, Xk, Xpo5, Xpo6, Xrn1, Xylb, Yes1, Ywhah, Zbtb32, Zbtb46, Zcwpw1, Zdhhc1, Zdhhc3, Zdhhc9, Zfand2a, Zfp12, Zfp185, Zfp318, Zfp354c, Zfp422, Zfp57,
Zfp638, Zfp639, Zfp664, Zfp687, Zfp775, Zfyve16, Zmat1, Zmat3, Zmym3, ZNF25, ZNF251, ZNF35, Zwilch

Study: GSE120370
